Organism: Homo sapiens
Source: Enrichr library RNAseq Automatic GEO Signatures Human
Set type: genes differentially expressed between conditions of a GEO RNA-seq study

Up-regulated or higher (250):
NMD3 UBIAD1 CD44 GPSM2 ACRV1 FBXO5 TTK MTND2P23 AL121578.5 TMEM120B CCDC144NL H2AC4 ART4 FBXL22 UNG MYB RHOQP1 MAP1A H2BC7 GPATCH4 RP11-134G8.6 GINS1 H2BC6 MZT1 ALG10B
GALNTL6 RP11-55J15.2 RMND1 FCRLB PGR AP3M2 ACTRT3 LYRM1 CR1 TXLNB GTPBP3 VWA8 AC073063.10 HLF SHCBP1 EMC9 DNAJC10 FARSB H2BC10 SLC39A14 STC2 HIF1A C5orf34 H3C8 ARL3
CENPQ SLC24A3 RAD17P2 SNUPN C6orf141 RP11-430L17.1 ZNF354A TET2 MTCO1P11 TTLL5 MED21 PLGLB2 TMEM190 INPP5F DEPDC1 BRCA2 MPV17L2 PIP5KL1 THSD4 MEIS1 DPF3 RP11-123K3.4 C19orf48P H2BC8 POC1B-GALNT4
ANKRD20A1 SAXO6 TIPARP RP11-475E11.2 CLCN3P1 UBE3D NEMP1 HDIP1 BCL9P1 CTD-2547E10.6 SKP2 DDI2 POP1 ZNF527 AC002400.1 TPD52L1 FLT3 ZNF516 MAPT PPM1K CASP8AP2 RPS15AP10 HCK ZNF280C FANCB
PSMC3IP PTGDR2 RP11-266L9.4 PAICS DDIAS ZNF573 NOL9 KRT13 ATP13A2 MTND5P14 CA12 CISH NUDC DSCAM CTB-50L17.14 FIGNL1 SULF1 PRDM9 IRF4 BRME1 PDE1C CDH26 ZP3 ABCE1 CLEC7A
SYTL5 CDCA7 CELF4 GFRA1 ERICH6B HHAT FAM86JP GREB1 SHQ1 RAD18 CIMIP5 DHX33 TTC22 DHRS4 RP5-850E9.3 POLA2 RASA4CP DPH6 CALCR RAD50 CTD-2013N17.1 TMED8 BCORP1 HEY2 H4C4
DEPTOR SPDYE15 MYC PPP2R5D GLA CT62 ADCY1 MYL10 EGLN3P1 TMOD4 PLD4 ALYREF IPO4 FKBP4 LRRC37A6P ERLIN1 CYP2C9 CMC2 TSKU FABP5 RPL7P39 MREG ABHD2 RP11-435I10.4 C5AR2
NKRF PARP1 MFAP5 GMNN RFC4 NAT10 SGPP2 MCM10 PDCD11 SFXN2 SLC39A4 LHX4 LMBR1 SUZ12P1 AMZ1 ATL1 CCT7P1 LA16C-306E5.2 GPER1 SRM SKA3 FAM156B ASCL1 PUS7 ATRNL1
LCMT1 DDX10 CAD SDHCP3 NRARP RAB30 PPAN TAF6L MRTO4 ANKRD62 SLC47A1 KIF18A BLM MPP3 PCDH19 AC012454.4 OAZ3 AFF3 RP11-209M4.1 DARS2 MBTPS2 CXCL12 CHGA GLRX2 FMC1-LUC7L2
STC1 TMEM35B CNTF SF3B3 MAPKAPK3 NME1 TMEM26 GTF2H2 ARHGDIG RP11-22B23.2 PKIB ASPN RNF223 TUB DHRS4L1 CTSD LRR1 PA2G4P4 IGSF1 SRSF7 CENPO TASP1 GPD1 CSE1L SMCO3

Down-regulated or lower (250):
CENATAC, RNF207, PEDS1-UBE2V1, CDH5, ENOX1, MYL12A, ACADVL, TNFAIP2, PIANP, CAST, PRSS8, SPHK1, FGFR2, GATA6, GDF7, PLXNB1, MTUS1, SLC44A5, IRF1, UPK3B, GARIN1B, KBTBD11-OT1, SPATA32, CBX6, EPAS1,
SLC26A7, SLURP1, ALPK3, DGKD, APOC1P1, POGLUT3, APCDD1, CHKA, NEDD4L, PRKCA, KIFC3, LPO, CAMK2G, IL4R, B4GALT4, BCAM, RP11-75L1.2, LTBP1, GRHL3, DRAM1, SSTR5, RAB20, PRRT4, RP11-428G5.7, DNAJC15,
PTCHD3P1, DTX4, BAK1, FBXO34, CLEC3A, AMPH, TRIM39, DNAAF11, B3GALT2, ERP27, ANKS6, SMIM5, DOCK8, CLIP4, ALCAM, LIMA1, APOD, PLEKHM2, PCDH1, ANO6, SLC22A20P, PIK3AP1, TSPAN14, LMO7, LTC4S,
CXCR5, TTC21A, ADAM10, HPS3, ZNF135, VGLL1, MPZL2, PLS1, PTPRJ, KRT86, SH2B2, CHST11, RPSA2, EGLN3, AC013429.5, CLEC2B, AC136289.1, LRRN1, RP4-718P11.1, APP, PTGDS, CLCN4, PWWP3B, FCF1P2, METTL21AP1,
PPIC, PRR19, RP11-40A7.2, SPTBN1, CD55, PPFIBP2, PLXNA2, TMEM151A, CCR7, MFAP3L, PTPN21, LIPH, CLIP1, KRT89P, PDE9A, RP11-358L22.2, SLC22A23, PTPRT, TLE2, PPARGC1A, MVB12B, UPK3A, CAMK2N1, PTPN7, USP53,
SEMA5A, POLR3F, EFNA1, SH3BP4, STK39, SDCBP2, ARHGEF37, IL1R1, BCAS3, SLC4A8, BORCS6, H3-4, ACOX1, ZIC1, RASSF2, FAM153A, CRISPLD2, HIC1, SPINT1, PACS1, MSX2, AP000580.1, MYL12B, FAM174B, FER1L4,
BNIP3P40, MUC3A, MGLL, NECTIN4, MAFK, RP11-178C3.7, ZNF217, DOCK11, ZNF577, FAM107B, YPEL3, ADARB1, AC007192.4, BDKRB2, IL2RB, TGFBI, TACSTD2, NTN4, MAB21L4, PIK3IP1, SCCPDH, ZNF385D, ANKRD35, IQCN, GRB7,
TBC1D3P5, ANKRD13A, GALNT10, KIF28P, SOD3, HSPA8P14, HTR1F, ALDH1A2, OSER1, RP11-159F24.2, ALS2CL, SYNPO, CAB39, ARPC4-TTLL3, SNX29, RAB9A, RAPGEF1, PLXNB2, UPK2, UNC13D, BATF, INAVA, PPARG, ACSF2, CARS1,
IKBKGP1, MME, RP11-496I2.5, RAB27B, RAP1GAP2, MUC20, CHRD, TAP1, VSIR, TNXB, SALL4, KIAA0513, CTSL, CELF6, LY6E, RCAN1, MICAL1, FBXL18, ESYT2, CD34, MYCL, UGT8, MCRIP1, SELENOH, PDLIM1,
TBX4, PBX1, MYH14, TM4SF18, SLC22A13, PPIL6, IKZF2, TMPRSS2, ZNF704, CREB3L2, PNPLA2, TAX1BP1, RHOBTB2, RP11-71C5.2, ERMAP, AP004289.1, FAM86FP, INF2, SIRAL2, UPP2, SERPINB1, CAPN1, CDKL5, TOM1L2, GUSB

Set: Plasticizers Bisphenol Af Herbicide GSE87701 3
Study: GSE87701
